CPC002 VCAP 24H-su 4312-10.0
Homo sapiens, Enrichr library LINCS L1000 Chem Pert

Set type: genes differentially expressed after treatment with a drug or compound
Resource: https://clue.io/

Up-regulated or higher (50):
- CD80 (CD80 molecule)
- ZYX (zyxin)
- BICD1 (BICD cargo adaptor 1)
- ELF5 (E74 like ETS transcription factor 5)
- PSMA7 (proteasome 20S subunit alpha 7)
- ART3 (ADP-ribosyltransferase 3 (inactive))
- NFATC3 (nuclear factor of activated T cells 3)
- CFLAR (CASP8 and FADD like apoptosis regulator)
- ARMH3 (armadillo like helical domain containing 3)
- CYP1A2 (cytochrome P450 family 1 subfamily A member 2)
- DICER1 (dicer 1, ribonuclease III)
- TPGS2 (tubulin polyglutamylase complex subunit 2)
- PARP2 (poly(ADP-ribose) polymerase 2)
- NOX4 (NADPH oxidase 4)
- ADD3 (adducin 3)
- PPARG (peroxisome proliferator activated receptor gamma)
- FASTKD1 (FASTK mitochondrial RNA regulator 1)
- FOXC2 (forkhead box C2)
- HMGA2 (high mobility group AT-hook 2)
- CAPRIN1 (cell cycle associated protein 1)
- ERG (ETS transcription factor ERG)
- BBS7 (Bardet-Biedl syndrome 7)
- NEUROG3 (neurogenin 3)
- C5 (complement C5)
- B4GALT3 (beta-1,4-galactosyltransferase 3)
- FZD9 (frizzled class receptor 9)
- COQ8A (coenzyme Q8A)
- ZNHIT2 (zinc finger HIT-type containing 2)
- ZNF862 (zinc finger protein 862)
- CEP104 (centrosomal protein 104)
- GFPT1 (glutamine--fructose-6-phosphate transaminase 1)
- PKP1 (plakophilin 1)
- ZNHIT6 (zinc finger HIT-type containing 6)
- CALU (calumenin)
- ZSCAN16 (zinc finger and SCAN domain containing 16)
- ZNF787 (zinc finger protein 787)
- DUSP26 (dual specificity phosphatase 26)
- ZZEF1 (zinc finger ZZ-type and EF-hand domain containing 1)
- CDKN2D (cyclin dependent kinase inhibitor 2D)
- CD55 (CD55 molecule (Cromer blood group))
- OLFML2B (olfactomedin like 2B)
- ZNF79 (zinc finger protein 79)
- IFT81 (intraflagellar transport 81)
- HACL2 (2-hydroxyacyl-CoA lyase 2)
- ZSCAN12 (zinc finger and SCAN domain containing 12)
- ZNF783 (zinc finger protein 783)
- AKT1 (AKT serine/threonine kinase 1)
- ZNHIT3 (zinc finger HIT-type containing 3)
- ALDH6A1 (aldehyde dehydrogenase 6 family member A1)
- B4GALT7 (beta-1,4-galactosyltransferase 7)

Down-regulated or lower (29):
- NRXN2 (neurexin 2)
- MAP2K7 (mitogen-activated protein kinase kinase 7)
- COPS8 (COP9 signalosome subunit 8)
- GCAT (glycine C-acetyltransferase)
- ADCY9 (adenylate cyclase 9)
- CREBBP (CREB binding lysine acetyltransferase)
- COPS7B (COP9 signalosome subunit 7B)
- NOP14-AS1 (NOP14 antisense RNA 1)
- ASB9 (ankyrin repeat and SOCS box containing 9)
- RACK1 (receptor for activated C kinase 1)
- CDC14B (cell division cycle 14B)
- ENPP1 (ectonucleotide pyrophosphatase/phosphodiesterase 1)
- SOS2 (SOS Ras/Rho guanine nucleotide exchange factor 2)
- CLINT1 (clathrin interactor 1)
- CFLAR (CASP8 and FADD like apoptosis regulator)
- NSUN6 (NOP2/Sun RNA methyltransferase 6)
- MOG (myelin oligodendrocyte glycoprotein)
- IFNA14 (interferon alpha 14)
- FOXD3 (forkhead box D3)
- C19orf53 (chromosome 19 open reading frame 53)
- NPRL3 (NPR3 like, GATOR1 complex subunit)
- DPY19L2P2 (DPY19L2 pseudogene 2)
- KNOP1 (lysine rich nucleolar protein 1)
- LAMB4 (laminin subunit beta 4)
- HGF (hepatocyte growth factor)
- KIF18B (kinesin family member 18B)
- ABHD2 (abhydrolase domain containing 2, acylglycerol lipase)
- PKLR (pyruvate kinase L/R)
- STMN1 (stathmin 1)
